Organism: Homo sapiens
Source: Enrichr library L1000 Kinase and GPCR Perturbations
Set type: genes differentially expressed after knockdown, knockout, mutation or overexpression of the named gene
Resource: https://clue.io/

Up-regulated or higher (300):
AAR2, ABRAXAS2, ADAM15, ADCY1, ADGRE1, ADSL, ADSS2, AGAP1, ANGPT4, ANKRD26, ANKRD40, ANKRD55, ANKRD7, APBB3, APLP2, APTX, ARF3, ARHGAP22, ASIC3, ATP13A2, ATP5F1A, BCKDHB, BCL2L1, BEST1, BICRAL,
BMP3, BRAF, BRCA1, C12orf43, C22orf31, CA11, CABP5, CACNA2D3, CAMKK2, CCDC181, CCL22, CCPG1, CD22, CDA, CDK20, CEBPA, CES1, CFAP46, CHRNA1, CHRNA6, CINP, CLTA, COA7, COG5, COQ8A,
CRAT, CREBBP, CRIP1, CXCL6, CYRIA, DBP, DDAH1, DDX28, DDX31, DDX4, DGCR6L, DHODH, DHRS2, DHX34, DLX6, DNAAF2, DPF2, DUS4L, ECD, EEF1A1, EEF1G, EFNB1, EIF2AK3, EIF3F, EIF3H,
EMCN, EPPK1, ERAL1, ERBB3, ERCC8, EYA4, FAM216A, FAM86B1, FER, FLJ20712, FOXL1, FOXO1, FXN, GBX2, GCKR, GOLIM4, GP9, GPR132, GPR135, GPR31, GPR39, GRIA3, GRM8, GRPEL1, GSK3A,
H1-6, HADHB, HES2, HIVEP2, HLA-DPA1, HROB, HS3ST1, HSD3B2, HSPA9, HTR5A, IGKV1-5, IGKV4-1, IKBKB, IL25, IL2RB, INHA, INSL6, ISG20L2, JRK, KCNA1, KCNJ9, KCNN2, KIAA0040, KLF3, KLHL18,
KLHL26, KLHL9, KNOP1, KRT37, L2HGDH, LAMA3, LAP3, LCN2, LDHA, LMTK2, LMX1B, LOC100130354, LOC100507009, LOC100507619, LRRC3, LYRM4, MAP3K4, MAPK10, MAPK7, MATN1, MAU2, MED25, MEOX2, METTL25B, MGC2752,
MMRN2, MOGAT2, MPIG6B, MRPS18B, MRPS22, MS4A5, MVB12B, MYO7A, MZF1, NAT9, NCDN, NDUFAB1, NENF, NFKB2, NHP2, NINJ2, NIPSNAP2, NLK, NOL6, NR2E1, NR2F6, NRBF2, NRP2, NTAQ1, NUP93,
NYX, ODAD2, OR1F2P, ORC2, OSBPL7, OTUD4, PACSIN3, PBX2, PCDHB13, PCDHGA8, PDP1, PEG3, POFUT2, POLE3, POU2F1, PPA2, PPP1R13L, PRDM10, PRDM5, PRKCH, PRMT2IP, PRPF18, PRPS1L1, PSMG2, PYCR1,
QRICH1, RAC2, RALBP1, RASAL2, RBM3, RCHY1, RFX1, RGS12, RGS3, RINT1, RMND1, RPL13P5, RPL19, RPL23A, RPL28, RPL34, RPL41, RPL7, RPL7A, RPL9, RPP40, RPRD1A, RPS18, RPS19, RPS23,
RPS4X, RPSA, RUVBL2, SAMHD1, SBF1, SCAND2P, SCN5A, SDK2, SH2B1, SHPK, SIGLEC8, SIN3B, SIRT1, SLC12A4, SLC34A1, SLC7A2, SLCO1A2, SLTM, SNAPC2, SND1-IT1, SNIP1, SNRNP70, SOX1, SPAG11A, SPIDR,
SRPX2, STK10, STXBP5L, SYN2, SYT12, TASL, TASOR, TBPL1, TBR1, TCIRG1, TFB1M, TFDP1, TH, TLR2, TMED7, TMEM8B, TNFRSF4, TNNI3K, TOX4, TRAK1, TRAPPC3, TRIM5, TRIM52, TSEN2, TSFM,
TUBA1B, TUBA1C, TUBB7P, TULP1, TULP3, UBC, UBE4A, UBIAD1, UBQLN4, URI1, USP3, USPL1, UTP14C, UTP25, VPS53, WDR12, WSB2, WTAP, ZFHX2, ZFP30, ZNF197, ZNF573, ZSCAN12, ZSCAN32, ZSCAN9

Down-regulated or lower (300):
VPS13B, NTN3, RAD51C, DIAPH2-AS1, RBBP9, DEFA6, EIF4G2, PFDN1, SLIT3, ANXA2P3, COG4, RAMP2, FGFR2, NDUFB7, HMGXB3, CCL16, C2orf68, RNF123, CRTAM, ARSA, LRRC32, ACRV1, N4BP2L1, PITX2, PRAF2,
THNSL1, CERS2, ST20, GABRP, INSR, PRKAA1, NOD2, FAM50A, CMA1, ARHGEF7, C5AR2, CLDN11, PROCR, CYP3A4, FADD, CERNA1, MCM5, ILKAP, TOR3A, RRH, RIF1, NCLN, CNTNAP2, KIRREL1, HEXA-AS1,
ITGA5, SCAF4, FRAS1, C3orf36, HCG26, ADGRV1, ESR1, RWDD3, CDK5RAP3, LSR, SOX18, ATP2C1, COX17, ZNF324B, MTMR1, GABRG3, PRO2964, IL36RN, ATP5F1E, TRDN, OR5I1, EPB41, LOC100128640, SMAD9, RPL10,
GUSBP11, VRK3, SHB, FZD4, PPM1A, EDAR, ULBP2, HDAC7, TP53AIP1, RFC5, PCNX1, AGFG1, MST1L, LOC100131510, SCGB1D2, USP19, KIR3DL3, RFC2, REEP2, FKRP, RHOT2, RXFP3, PKD1L1-AS1, MAGEB4, PDGFRB,
ETAA1, CYP7B1, ACAP2, JPH2, THPO, OCLM, STK25, TAS2R16, CNTNAP3B, MXD3, LNPEP, GLRA3, SLC9A7, PZP, HERC4, CCR9, GFER, KRT32, FEZ2, PRY, EXOC6B, LBR, TACR2, CYP2U1, LAIR1,
MIA2, NOL9, ADAM17, HYDIN, KDM5B, WRNIP1, COL6A1, MACROH2A2, ACOT7, MARCHF2, SRF, MRPS31, REM1, CCS, ATP2A3, SMO, TRPV2, PRKD2, USP34, FOLH1, FGF6, HMGA1, OR7C1, UBE4B, TAGLN,
SEC22A, MDFI, PPP2R5A, TRHR, ERGIC3, TCF3, ARL4D, SMG6, ZDHHC24, ATP6AP1, ATF7, ISOC1, APBA1, LOC51145, COLEC10, HOXD9, ITGB1, MS4A2, TSHR, STYK1, GYPE, PPP1R3A, PRDM13, HIF3A, NDUFAF5,
NEO1, AKAP5, NCK1, OR12D3, FGB, ACADVL, MMP16, ALG13, PHLDB1, SLC33A1, H2BC13, FGA, TAS2R14, TCF12, NSUN6, MID2, NDUFB4, ADAM18, IFT122, HAUS5, IFNA4, BMP8A, PBX3, RIN1, SLC1A4,
DHTKD1, PLCH1, IGHV5-78, GP6, LECT2, ZNF227, MT4, NUDC, PPM1F, H2AC17, PRKY, PSME4, PLEKHO1, GPR50, GJA5, ATXN8OS, SAXO6, PDLIM7, UGDH, CDK16, SLCO1B1, RDH8, ANKZF1, VEZT, CA3,
NXN, YIPF4, CAPG, GNGT1, POU3F4, OR12D2, RBMS2, RAF1, SCT, MSN, SERPINA4, TOP3A, ZBTB6, SCLY, SLC6A2, PPT2, PCNP, ITGAE, SDHAP1, FILIP1L, DLGAP2, DCC, CDX1, DZIP3, NMBR,
ACTR1A, SCGB2A1, DENND4B, TRAV8-3, RPS4Y1, ADAM20, ARAP2, DSPP, P2RY10, RAVER2, CD79A, GNRH2, ADCYAP1R1, JADE3, SPRR2C, SEPHS1, DNM1, TCF7, BOK, LOC100508797, TFDP2, UTY, KIDINS220, CD47, AGA,
PRDM9, RTN4, UBR7, LTC4S, IFNA7, GAD2, TTTY14, NELFCD, GUCY1B2, SPARC, SATB1, SGCG, MYO7B, DGKZ, SCGB2A2, IGHG1, SGCB, KIF15, TBX10, GP5, GPR85, DNAJA3, ERBB2, TUBB6, LOC257152

Gene set: ADORA2B knockdown 96h HA1E
